Organism: Homo sapiens
Source: Enrichr library HDSigDB Human 2021
Set type: gene signatures collected for Huntington's disease research
Resource: https://www.hdinhd.org/

Genes (378):
DNAI7 ABI3 PCDH7 ADAM32 CCL23 PTPRU NUDT1 MYO1C WWOX GGTLC1 SLC16A5 SEL1L3 P2RY12 CLEC11A KCNAB2 CD37 CCT8L2 ASPDH STAC3 FCGR1A USP43 MLLT6 GRIN2D GCNT1 TYROBP
ADAMTS8 IL6R SLC1A5 GSG1 NIBAN1 CCDC150 TFPI HSD11B2 BLNK PTPRK ECE1 ABCA6 NCF1 SNX22 KDM4D SERTM1 SLC2A9 CD74 AGT PPFIBP2 TBR1 PIK3CG PPP1R18 C3AR1 NCAN
MC4R MINDY2 LRRC26 CD68 GINS2 KIF1B CCR1 GGTLC2 SYCE1 LAG3 PPP3R2 CD84 MED13L AKAIN1 TNFSF13B SLC5A5 OLFML3 TGFB1 FAM81A SYNGR1 MFNG FLT3 CACNA1G ROBO3 OLFM1
SLC60A2 SP110 NPNT GGN RNASE4 PODN CFH NCF1C SLC38A6 TENT5C COL4A6 PPOX HPDL F11R CACNA1I EPS8L1 ANKRD39 MST1 CPSF4L LAT2 INKA1 RHOH CHRNA5 TAC3 NR2F1
SLC60A1 LYNX1 CUX1 CENPU LPCAT2 KDM4E MLPH TCIRG1 IQSEC1 VRK2 GAL3ST4 TSKU EGLN3 CCRL2 ANG ADAP2 HPGDS GGT2P FHOD3 GPN2 RDH16 MKX ARHGAP22 ETNPPL IL10RA
CYTIP NRM ITGA10 FGD2 DUOX1 MUC5B CLEC4A TCFL5 CSF2RB BID NPTXR SACK1H C1QC TMEM132C HR SETD7 IL1A ALOX5 TMC6 DAGLA SPIDR PCTP L3MBTL1 NR2F2 RIN3
SLFN13 PLD3 ADGRA1 CCDC121 NLRP1 GNG2 APBB1IP TNS4 SLFN11 TAPBPL LSMEM1 NCKAP1L CENPH AGRP NGB RBM47 OPTC GMIP UNC93B1 SHANK1 CMKLR1 CD14 CYSLTR2 CHDH NEURL2
DHRS11 SH3BP2 C1QL3 TMEM215 PLD4 GFOD1 GGT1 SLC15A3 LYNX1-SLURP2 HCRTR1 FCGR2C CLEC4C PLEK NAIP DRC5 COL23A1 PHYHD1 CFAP53 KCNAB3 GCNT7 DENND2C IFITM10 IL21R DMP1 CLIC3
VILL CA14 GP9 COL24A1 HAPLN4 ASAP3 PLXNB3 HAO2 THEMIS2 COL12A1 FYB1 MST1L SLC12A8 ZC3H3 MAPK8IP1 EFHD2 RUNX1 GNGT2 NCF4 SRPX DOCK8 HEXB IRF5 RAB3IL1 PLAUR
CGAS MARCHF10 STAC2 FCER1G HTR2B TMEM116 MYO1F B3GNT5 LHFPL5 GDF9 PIEZO1 HLX ABCA9 MAB21L2 ADCY8 ADGRD1 QKI GGTLC3 LAIR2 PARVG E2F2 RCN3 FGF10 MAP1A CCL15
SLC25A18 SATB1 NCF1B PRSS48 PIPOX GGT3P IPCEF1 ITGAM COMTD1 LSM11 ALOX5AP RENBP SLC24A2 RASA4 PTPN3 CXCL16 HERC1 VSNL1 CCT8L1P P4HA3 ZMIZ2 FERMT3 EYA4 IRF4 RTN4RL2
MYO5C NCF2 NRN1 FHIP1A GOLM1 GPRC5C TSPAN17 HTR1A RHBDF2 ALDH3B2 RASL12 SYP PRSS12 CFAP74 DUSP10 SERPINA10 PRSS35 KCNQ4 COL2A1 LAIR1 NXPE2 ZNF296 DENND5A SLC16A10 RUBCNL
KRT12 SLC25A45 DENND2D CD180 CCP110 KCNJ5 RASA4B HFE MARF1 TMEM141 STAB1 NPTX1 BATF3 S100A10 ARHGAP25 RINL BIN2 CYTH4 LY9 WDFY4 THBS1 CTHRC1 KCNB1 CCDC3 KLHL35
SLC11A1 GP5 RTBDN SLC2A5 FCGR2B SYN1 LRIG3 DOK7 WDR76 CD48 SASH3 SEC14L5 GLS CYBA REEP4 PTGS1 RASSF4 SLA FCGR1BP C5AR2 DDC GPR84 NWD2 KDM4F CD86
FCGR2A CTSC HPGD NRROS ALDH3B1 CRYBB1 APOBEC4 RTKN2 CLEC5A RFXANK ARR3 CNIH3 HLA-DOB MPEG1 CYP20A1 BMF LOXL4 TIFAB IRF8 UNC13D D2HGDH FAAH CPNE9 RNF135 PLCG2
BCO2 SYT17 TNFRSF12A

Gene list: Mouse Microglial Cell Markers (Blue Genes) PMID30811995
Study: PMID:30811995
